MS-275-7074
Homo sapiens, Harmonizome dataset CMAP Signatures of Differentially Expressed Genes for Small Molecules

Set type: small molecule perturbation
Association: gene-small molecule associations by differential expression of gene following small molecule perturbation
Measurement: gene expression by microarray

Increased expression (100):
ABCG1, ADGRF5, AKR1C1, ANGPTL4, APOLD1, AQP3, ARL14, BAMBI, BCL6, BEX1, BMP6, C1orf116, CCN2, CCN3, CD55, CDC42EP3, CDKN1A, CEMIP2, CITED2, CLDN1, CLU, CPA4, CPM, CREB3L1, CXCL5,
CXCR4, CYP1A1, DHRS9, DNAJC12, DUSP1, DUSP10, DUSP5, DUSP6, ELOVL6, ENC1, ENPP2, FABP4, FGD6, FGFBP1, FLRT3, FYB1, GEM, GRB10, HNRNPD, HS3ST1, HSPA2, IL11, IL1B, IL1R2, IL1RN,
IL24, IL33R, IRS2, KCNJ2, KRT37, KRT6A, KYNU, LIPG, LMCD1, LOC157562, MMP1, MMP10, MMP13, MMP16, NAV3, NEDD9, NFIL3, NGF, PCDH7, PDE4B, PLAC1, PLK2, PLPPR4, PPL, PTGER4,
PTGS2, RAB31, RAP1GAP2, RGS17, RGS4, RGS7, RHOB, SCEL, SCG5, SEMA5A, SERPINB2, SERPINI1, SH2D2A, ST3GAL5, STAT4, STC1, STOM, TAGLN3, TNC, TNFSF15, TRIM29, TRIM9, TUBAL3, TUBB2B, TUFT1

Decreased expression (99):
SUOX RAD54L CTCF CDCA3 DEPDC1 SLC25A28 HOXA10 KIFC1 COA7 WDR19 TNKS2 MXD3 TGFBRAP1 UBTF TNFRSF12A GRPR SLC39A7 SCYL2 INHBB SNX15 CDCA8 HIRA GATC YIPF5 ERF
MNT ATG16L1 ORC2 EMSY TBC1D12 TIMM10B CLCF1 HMOX1 ZNF394 NEMP1 UNKL CCDC6 AP1S1 LRRC37A3 SMAGP TAF15 PRKRIP1 SAP130 MON1B RCOR3 BRIP1 MAGOH RFWD3 POLR3F CIRSR
PSENEN PFDN6 PPP2R2D CRY2 LZTS3 EIF4ENIF1 EYA4 ITPKB ATAD2B GPRC5C SPATA2L LMNB1 ANKZF1 RASSF1 BRPF1 GPHN ZNF324 TRAPPC12 ZNF696 MSL2 SYNE2 KIAA0753 MICALL2 PEX26 GARRE1
BCL7A SCO2 ORC1 APH1A CERT1 PCNT PLA2G15 STK16 AXIN1 PEX11B SLC25A38 DYNC1LI1 TROAP GBX2 WDR76 DFFB BARD1 NXF1 INPP5E ZC3H3 RBM41 RNF121 BAX NR2C2
